# Reboxetine

Organism: Homo sapiens
Source: Enrichr library LINCS L1000 Chem Pert Consensus Sigs
Set type: genes differentially expressed after treatment with a drug or compound
Resource: https://maayanlab.cloud/sigcom-lincs/#/Download

Up-regulated or higher (244):
CNR1, ORC1, DPYD, PDLIM7, UBE2S, LONP1, OPN3, SERPINA7, BASP1, CDCA3, MICALL1, SRC, FANCL, DEAF1, SORBS2, GRIA2, PSIP1, NDUFA3, BCL3, NDUFC1, CD1E, COL4A6, KRT81, IGF2BP3, GRB14,
PRPF4, GNAS, MAZ, VPS51, MLPH, ENO2, TGM2, RTN2, CREB1, CCDC88A, ACP2, POLR2I, ITGAE, RTN1, PFKM, DCT, PRMT1, PRPF8, PDLIM5, SPATS2, FLNA, G3BP2, NME4, CHST11, F5,
PNKP, DCTD, CHI3L2, PTBP3, CENPF, ERG, PNMA2, ADGRE1, SAC3D1, PFAS, UBE2M, TBC1D1, PMM2, F12, CKAP4, IFRD2, RUVBL2, HAS2, PITX1, CLGN, CA3, SLC2A5, CSRP1, SMC1A, PRSS21,
GANAB, MYT1L, PRKDC, SPP1, PRKCA, KMO, PLAC8, LTF, LMNB1, PRR7, RGS10, PON3, CSGALNACT1, SPCS3, G6PD, PAFAH1B1, ODC1, SOCS2, MRPS16, CPS1, WASHC4, RRS1, TARP, MSL1, PDE4B,
MAGEA12, KYNU, FOXE1, ISOC2, IPO13, USP7, NKX3-1, LMNB2, WDR74, SINHCAF, NR3C1, SPOCK1, RNH1, HMG20B, ASPM, NELL2, COL4A5, COCH, CALML5, SMAD1, IGSF3, ADCY2, ANP32B, NETO2, NVL,
KDM3A, GPX4, DAPK1, PRPF19, C9, ARID1A, DHFR, MYBL1, MLF2, SLC6A8, NDFIP1, PLOD2, PTMS, NELFB, SOX11, NPY, SIX2, EEF2, REEP1, RAB14, EXT1, KRT7, BOP1, CNOT3, LGALS2,
LRIF1, TMEM158, CASD1, DNTT, TRAPPC3, TGFB1, ANXA3, BMP4, IPO7, PCP4, ZNF804A, SLC1A1, RELB, NUDT9, KIF14, RAD23B, RAG1, TMED9, TNNT1, NMU, POLD1, PLEKHA5, FBP1, SLC25A14, MAGEA4,
CCNB2, USP13, CTPS1, ACP5, TAPBP, TPTE, PRAME, ALDH1A2, TOP2B, FBXO11, PIK3R3, FSD1, CDCP1, TAF15, SPAG6, HNRNPA0, ABITRAM, MEIS2, ZNF146, HACD1, DUT, ADD2, IGFBP1, CD44, PHB2,
SCN3A, STXBP2, TMEM259, TNC, PLAUR, TNFRSF12A, FXYD5, FAM120A, OSBPL10, EIF5A, HMGA1, CCDC86, ACTN1, TNFRSF21, MCUB, GRWD1, LSM7, BCLAF1, ATP5F1D, TOP1, PPP1R14B, TOP2A, TNIK, INSM1, STUB1,
SON, DNAJC9, NR1H2, MRPL23, RUFY3, STK32B, MRPL12, PKIA, PRKACB, ATP2B1, KIF20A, FCN1, PUF60, RAB27A, DBN1, BSG, FOXM1, YBX3, SLC27A5

Down-regulated or lower (247):
ABCA8, ACAA2, ACSL5, ADAMTS1, ADIRF, ADO, ADRA2A, AGR2, AKR1C3, ANK2, ANXA2, ANXA4, ANXA5, APOBEC3G, APOE, ARHGEF40, ASS1, ATF3, ATP6V1D, BDH2, BEX1, CALCOCO2, CASP1, CAST, CCL4,
CCND2, CD163, CDH1, CDH11, CDKN1A, CEACAM5, CEACAM6, CEACAM7, CFI, CLDND1, CLEC3B, COL14A1, COL15A1, COL5A2, CORO1A, CPT1A, CRISPLD2, CRYAB, CST1, CTSK, CTSV, CXCL12, CXCL14, CXCL2, CXCL8,
DAAM2, DAXX, DCN, DCPH1, DDAH2, DDIT3, DDR2, DDX60, DEFB1, DLG5, ECM2, EGR3, EIF1AY, FAM171A1, FBLN1, FCGBP, FGF13, FGFR3, FN1, FUT8, GALC, GASK1B, GCA, GCH1, GJA1,
GLRX, GLUL, GNAI1, GPC3, GPR137B, GPX2, GSTM3, HBB, HEPH, HERC6, HIGD1A, HMOX1, HOPX, HSPA12A, HSPA2, HSPB8, HTR3A, ID2, ID4, IFI27, IFI44, IFI44L, IFI6, IFIT1, IFIT3,
IFNGR1, IGF1, IGFBP4, IGFBP5, IL17RB, IL1R1, IRS1, ISG15, ISG20, ISLR, ITM2A, JPT1, KDM5D, KLK6, KRT19, KRT5, L1TD1, LAMA2, LAMA3, LAMC2, LASP1, LGALS1, LGALS3, LHFPL6, LPAR1,
LRRC17, MAF, MAP3K8, MATN2, MDK, MFAP4, MGP, MMP1, MMP10, MNAT1, MT1E, MT1F, MT1G, MT1H, MT1HL1, MT1M, MT1X, MT2A, MX1, MXRA5, MXRA7, NDRG2, NEU1, NFKB2, NHERF1,
NID2, NPTX2, NPY1R, NRN1, NUP85, NUPR1, NYNRIN, OAS1, OASL, OGFRL1, OLFM4, OLFML3, OPTN, PDGFD, PDGFRA, PEG3, PER1, PFKFB3, PI3, PIR, PLAAT3, PLIN2, PLPP1, PPP1R13B, PPP1R16B,
PRKCQ, PRR5L, PRRG1, PSMD4, PTGER4, PTPRN2, RAB11FIP1, RARRES1, RARRES2, RBP1, RCAN2, REEP5, REG1A, RGL1, RHOBTB3, RNASE1, RPS4Y1, RPS6KA2, RSAD2, RTP4, S100A11, S100A2, S100A9, S100P, SAT1,
SELENOP, SERPINA5, SERPINF1, SERPING1, SERPINI1, SFRP4, SKAP2, SLC19A2, SLC27A2, SLC30A1, SNAI2, SPATS2L, SPINK1, SPINK4, SPON1, SPON2, SPRR2B, SPRY2, SQSTM1, SSPN, ST6GALNAC2, STAP2, STAR, STX3, SUPV3L1,
TBX3, TCN1, TFF3, TGFBR2, TGFBR3, THBS1, TIPARP, TLR4, TMPRSS4, TMT1A, TNFRSF1B, TRH, TRIM22, TRIM29, TSC22D3, TSPAN8, TTC39A, TUBB2A, UCHL1, WIPI1, XAF1, ZBTB16
